Organism: Homo sapiens
Source: Enrichr library LINCS L1000 Chem Pert
Set type: genes differentially expressed after treatment with a drug or compound
Resource: https://clue.io/

Up-regulated or higher (41):
RPAIN, PGRMC1, LDHC, DHRS12, BABAM2, ADH5, DYNC1LI2, UCP3, CALU, HEATR1, BATF, LOC339290, PPP1R26, PROM1, CPNE6, NR2E3, SEC63, DNAI2, KCND2, NOX4, CDKN1B, ENPP1, NALF2, NRTN, GM2A,
NUBP2, DSG2, PPP1R14B, PVR, COQ8B, MVB12B, CDC14B, NPR2, KARS1, ARHGEF6, NOX5, ASAP2, MAP7D1, ALOX5AP, NRSN2, ADSS2

Down-regulated or lower (44):
ACTL7A, ADA, ALG12, AMBN, ANGEL2, ANK1, ARHGAP33, ATP5PD, B3GNT3, CA4, CAMSAP2, CARMIL1, CFAP68, CHGA, COG7, COPZ2, CPEB1, CUL4B, CYP4A11, EIF5A, ERAP1, GAPDH, GATA3, GNG5, GYPA,
HBB, HDAC6, HDLBP, HSP90AA1, IL1B, ITGB3BP, ITIH4, KCNK15, LHX1, LOC100499177, MBD2, PRAF2, PWP1, RASGRP2, RBMS1, RFX5, TDRD3, TRIB1, UBR5

Gene set: CPC006 HEPG2 6H-BRD-K53414658-10.0
